Gene list: Immunophenotyping Covid-19 Underscores Ifn GSE149689 1
Species: Homo sapiens
Database: Enrichr library RNAseq Automatic GEO Signatures Human
Study: GSE149689
Set type: genes differentially expressed between conditions of a GEO RNA-seq study

Up-regulated or higher (250):
PDLIM1, ADAM19, DOK3, BEX3, FAM30C, IL10, IGKC, CTTN, SDC4, ZNF593, PNP, ACSL1, LSMEM1, MYL9, AC011380.8, CMTM5, DYNC2I2, MARCHF2, ACADM, METTL1, CPNE5, NRGN, ASAP1, DUXAP9, CORO1C,
SLX9, TLN2, SKAP2, TUBB1, DCPS, HPSE, LRRC32, INAFM1, CKAP4, CLIC4, IGHG3, MPDU1, LILRB4, CDK14, TRPV4, FPR2, SWI5, RP11-673C5.1, LIMK2, SLA, SLC45A3, PPARG, ARPC1B, HEXIM2, TP53I3,
SCD, FRMD3, PF4V1, PTPN12, CAVIN3, CMTM2, NPL, BASP1, MRPL53, SPARC, LCN2, RNF11, MAP1LC3B2, COMMD1, NCF1C, FKBP2, CTD-3214H19.16, TPM4, KLHL14, CENPW, MCUR1, SPX, CLU, MTRNR2L11, CAMTA1,
VCAN, RGS10, PRR7, EAF2, FCGR1BP, LYL1, CLEC5A, SMIM30, TMEM50A, IGHG1, CXCL3, TYMS, DYNLL1, MFSD1, DGAT2, RHOBTB1, TMEM9, ST20, MFAP3L, EVA1B, ATP6V0E1, GNAZ, PLAAT1, SMOX, C19orf33,
TOP1, DUT, TUBB4B, MND1, RFLNB, CETP, SLC38A2, MXD1, SERPINB1, STMP1, SRA1, CD63, SH3BGRL2, LIMS1, AQP9, MPIG6B, MTURN, MEX3B, IGHG4, BCL6, MRPL27, SLC36A1, STAB1, GLA, AP1B1,
HGD, MAP1LC3B, ENDOD1, ABLIM3, SLC7A5, TMEM40, HPGD, ASPH, CXCL1, MRPL51, GNG10, PDLIM7, TMEM91, ARHGAP42, FABP5, S100A12, WASH6P, SEC24A, UBE2C, RGS18, MGST1, CD82, QPCT, UBE2Q1, SOD2,
SFT2D1, GSTO1, ATF4, TUBA4A, PHACTR1, LRRC59, RGS16, ACRBP, RNASEH2C, ECE1, ARHGAP18, PPIF, PFKFB3, RP11-295K3.1, TLN1, UCK2, BCAT1, MAP1LC3A, TREML1, HASPIN, PALM2AKAP2, AIM2, OAZ1, DCUN1D3, H2BC8,
CXCL8, ADM, PADI4, PRTFDC1, RP11-1180F24.1, F13A1, PRDX1, TRMT6, MPP1, CLEC1B, GP1BB, SOCS3, SHISA8, GP9, BLVRB, MZB1, SLC19A2, PPBP, UBE2J1, NDUFAF3, RPL26L1, MT1L, NAMPT, GTF3C6, SH2B2,
BCL2A1, PDXK, EPHB2, GLUL, TST, AKAP19, CXCR2P1, CA2, PRKAR2B, GABARAPL2, VCL, TNFRSF13B, TIMP1, VBP1, ITGA2B, MTPN, NCF4, KBTBD8, ELL2, CALM3, GNG11, GUCY1B1, LHFPL2, PF4, PGRMC1,
NME4, AGFG1, MLLT1, DAW1, PTCRA, CAVIN2, IFI27L2, BEND2, EEF2KMT, PAM16, BCL2L11, FAM20A, DNAH8, FAM89A, ANKRD33B, C1orf198, GPR84, DYNLRB1, OST4, CD14, RAB1B, CDKN1A, AMPD3, CDCA7L, SIRPA

Down-regulated or lower (250):
POLR2J2, ADHFE1, NCR3, HYDIN, TXK, EBF4, ZNF253, DRD4, TEX56P, DLG5, SOX13, MYBL1, ARHGAP42P5, RP11-402J7.2, FBXO3, LTK, EPB41L4A, CYB561, MTND6P4, C1QBPP2, TRPM8, MPZL2, LRRC37A3, AC016894.1, SLC35F3,
DCANP1, FBXO43, RP11-271C24.3, YPEL2, ADAMTS10, RP5-1107A17.2, ZNF204P, RNF103-CHMP3, NMD3P1, ARK2C, HEATR4, AGAP1, CHKB, KIR3DS1, SLURP1, GOLGA8Q, PRRX2, TRIM73, OR1AB1P, GATA3, ZNF44, FEZ1, RORA, KLRK1, SCT,
TRIM66, INGX, METTL3, RP11-201K10.3, CCNB1IP1P1, NAP1L5, SIGLEC17P, GZMM, WHRN, ZP1, LINGO4, ZBTB46, RPS18P9, ARC, YPEL5P2, SAP25, TENM1, VIPR1, RP11-1264N5.1, ICA1L, TPPP, LCNL1, CATSPER2, KLF12, XKR8,
POM121L7P, KRT5, RP4-669P10.19, SLC16A11, E2F3P1, COL6A2, RP11-124L9.6, DAB1, ZNF767P, SH3YL1, SYCE1L, YWHAEP7, RP11-124L9.2, ATP5MC1P1, ZDHHC1, VWA7, KIF3A, PTCH1, NSG1, RPL23AP58, PCSK7, PSG5, RAB15, MTCO1P28, DBP,
DNAH9, PLEKHA1, EID2B, ARL17A, MCHR1, CRLF3, AL353898.1, LLGL2, SFT2D3, CTC-559E9.6, SNTN, RP3-426I6.2, SNRPGP5, WDR86, RP11-807C20.2, ABCA2, ADAMTS5, FAM169A, TRDC, CHRM3, NMT2, PACSIN1, RAB11FIP5, CARNS1, ZNF274,
EPHA2, ZBTB39, AC093063.2, CD207, POMGNT1, TRAJ29, C6orf132, C1QTNF3, SH3GL1P1, CEACAM19, IGSF23, PRKCH, PTPN4, SMPD3, NOG, SFI1, PATL2, RP11-569A2.2, SEPTIN3, CTD-2547L16.3, NINL, PDXP, RBL2, CTTNBP2NL, TOGARAM1,
CEP78, KCNK17, MATK, CFAP70, TRAF1, MTERF2, RP11-478C6.5, YRDCP1, RP13-608F4.5, CCZ1, RNPC3, CA5B, CDH12P2, PRKX, ALG1L1P, RP11-124L9.1, RTKN2, FCGBP, CEP126, DNASE1L3, SLC15A1, PCDH1, C4BPA, TWF1P1, ITGA10,
TSEN54, HTR2C, PDZD4, KB-1396H2.2, UTS2, EEF1DP7, EDARADD, ESYT2, GOLT1A, TRGC1, KNDC1, IQSEC3, MYL10, VMO1, NCK1, RP11-667K14.8, NBPF2P, STRCP1, DPPA3P2, STMN3, RFPL4A, CA14, PORCN, CELSR3, RP11-236P24.1,
ZNF790, TMEM132C, HNRNPA1P76, TTLL3, ZDHHC11B, ARL17B, LRRC26, PPP2R5C, TSPYL2, AC026150.6, OR7E2P, OR51E2, NRN1L, TRAJ14, COLGALT2, SERPINF1, RGP1, NDRG2, NBPF1, RP11-1023L17.1, PAFAH2, CAMK2N1, THBS4, ACOT4, ATM,
POFUT4, RP11-632K20.6, ITIH4, LMBR1L, HSPE1P18, CBX7, RP11-350O14.18, RP11-452D12.1, PRSS23, TRGJP, RP11-382B18.5, DIDO1, LILRA4, PRSS30P, PYHIN1, ARHGAP8, CD247, SYT15, AC008850.3, STAT4, CHRNB3, GATA6, PEAK3, ASIP, NKIRAS1
